Organism: Homo sapiens
Source: Enrichr library LINCS L1000 Chem Pert
Set type: genes differentially expressed after treatment with a drug or compound
Resource: https://clue.io/

Up-regulated or higher (55):
AFF1, APMAP, APOA1, ATP2A3, ATP2B1, ATP6V0E1, BCL6, BCLAF1, BEND5, BEX4, BTBD3, C6orf62, CACNB2, CALHM2, CASP10, CCDC81, CDC14B, CIB2, DKFZP434A062, DNASE1L2, DNASE2, DPT, DTNA, ENPP1, ETF1,
GAPDH, GAS8-AS1, GNG5, HAVCR1, HBS1L, HLA-DRA, IDH1, IDUA, IER3IP1, IGF2R, INPP5B, KERA, LRCH1, MRPL24, NPAS1, NRG1, NRSN2, NRTN, PPP2R5A, PREPL, PTGDR, PTPRC, PYY, TBC1D1, UTP14A,
WWC2, XIST, YRDC, ZNF148, ZNHIT3

Down-regulated or lower (88):
FKBP4, ARHGAP25, PHGDH, ARPC2, C2CD2, ARL1, INPP1, GAPDH, CCNT2, DNAJC1, GATA3, FLOT1, CASKIN2, ZNF586, GRB10, PPAT, CASP6, ERAP1, C2, PTPN1, SINHCAF, IKBKE, AMDHD2, CASP3, CUL5,
IGF2R, SGCB, ASPN, CALM1, CCHCR1, FCHSD2, CCL5, SH3BP5, IKBKB, PTPRK, DBH, AHR, C11orf71, TP53BP1, DKC1, CENPC, SFN, BRD4, EML3, DPT, CUL4B, DMAC2L, ABCA5, LAMTOR5, CDHR1,
PRAF2, CDKL5, ATP8B4, DNAI2, ZXDB, EHMT1, BCR, DAG1, AURKA, HTATSF1, TIMM9, PRCP, DCAF8, HSPH1, CADM4, DDR1, ATG9A, KLHL21, MELK, RAC2, SKIC2, BHLHE40, AASS, DNAH3, CARMIL1,
ADH5, ZWINT, AMACR, RFC2, PAX8, CD84, CAPRIN1, FDFT1, CGGBP1, CLDN7, JADE2, IHH, EED

Set: CPC014 A375 6H-BRD-K38615104-10.0
